# clozapine-6188

Organism: Homo sapiens
Source: Harmonizome dataset CMAP Signatures of Differentially Expressed Genes for Small Molecules
Set type: small molecule perturbation
Association: gene-small molecule associations by differential expression of gene following small molecule perturbation
Measurement: gene expression by microarray

Increased expression (99):
SS18, VPS13B, CYLD, DLG3, ZER1, DAPK3, DNMT3A, ARSA, EPS8L1, DDR1, CHRNA6, CTNNBIP1, IFNW1, BCL6, HSPA1L, DCAF17, TLK1, MED25, SH3BP2, LILRB3, CACNB4, KIF1C, NEBL, GTPBP1, PAFAH2,
MOGAT2, COL4A6, PLD2, CDK10, MR1, PVR, ARHGAP24, KRT75, PFKFB2, CSGALNACT1, LTBP2, TMEM53, ZNF41, GK3, NLRP1, ZNF24, ADAMTS7, CCR8, C1orf105, GPR135, PRLR, KHK, ADCY9, GPX2, EXT1,
BMP7, ABTB2, PHC3, PCNX2, CARD10, RUFY3, KRT6B, PART1, FUT6, TIMELESS, NR4A2, ALX4, HNMT, COL10A1, FUT2, DVL2, EIF4EBP2, EXTL3, GRK5, SEMA6B, MAL, SH2D3A, TGFBR1, ARFGEF2, APPBP2,
DOCK1, PNMA8A, REM1, KLHL36, RUBCNL, TSC22D2, GABBR2, TNKS, OLFML2B, ADORA1, CFAP45, UBOX5, NF2, ERC2-IT1, CSF1, MYBPC1, CACNB1, SLC11A1, OXCT2, ZFX, REC8, HSF2BP, MMP17, FAM50B

Decreased expression (99):
- GNB1L (G protein subunit beta 1 like)
- CRY2 (cryptochrome circadian regulator 2)
- ATP6V0E2 (ATPase H+ transporting V0 subunit e2)
- FAM131A (family with sequence similarity 131 member A)
- SEMA3G (semaphorin 3G)
- TBC1D17 (TBC1 domain family member 17)
- MEGF8 (multiple EGF like domains 8)
- GNG3 (G protein subunit gamma 3)
- INF2 (inverted formin 2)
- PYGB (glycogen phosphorylase B)
- ACP3 (acid phosphatase 3)
- MFSD11 (major facilitator superfamily domain containing 11)
- CDKL3 (cyclin dependent kinase like 3)
- WDR62 (WD repeat domain 62)
- LOC157562
- ZNF552 (zinc finger protein 552)
- DDX60 (DExD/H-box helicase 60)
- CALCOCO1 (calcium binding and coiled-coil domain 1)
- SLC3A1 (solute carrier family 3 member 1)
- OMG (oligodendrocyte myelin glycoprotein)
- PNOC (prepronociceptin)
- LRRK1 (leucine rich repeat kinase 1)
- USP18 (ubiquitin specific peptidase 18)
- GPATCH2L (G-patch domain containing 2 like)
- PRY (PTPN13 like Y-linked)
- RTL8A (retrotransposon Gag like 8A)
- GNL1 (G protein nucleolar 1)
- H2AC18 (H2A clustered histone 18)
- ZNF219 (zinc finger protein 219)
- KIAA0319L (KIAA0319 like)
- ABCA7 (ATP binding cassette subfamily A member 7)
- MINAR1 (membrane integral NOTCH2 associated receptor 1)
- CAPN5 (calpain 5)
- PHC1 (polyhomeotic homolog 1)
- KLF1 (KLF transcription factor 1)
- USP32 (ubiquitin specific peptidase 32)
- CDIP1 (cell death inducing p53 target 1)
- PLPPR2 (phospholipid phosphatase related 2)
- RANBP17 (RAN binding protein 17)
- LIN7B (lin-7 cell polarity scaffold B)
- ANKRD13C-DT (ANKRD13C divergent transcript)
- STEEP1 (STING1 ER exit protein 1)
- UBE2O (ubiquitin conjugating enzyme E2 O)
- BCAS3 (BCAS3 microtubule associated cell migration factor)
- REPS2 (RALBP1 associated Eps domain containing 2)
- GSDMD (gasdermin D)
- PCBP4 (poly(rC) binding protein 4)
- BAG4 (BAG cochaperone 4)
- P2RY1 (purinergic receptor P2Y1)
- CCDC85C (coiled-coil domain containing 85C)
- IRF7 (interferon regulatory factor 7)
- ANKRD36 (ankyrin repeat domain 36)
- THBS4 (thrombospondin 4)
- MLYCD (malonyl-CoA decarboxylase)
- GSDME (gasdermin E)
- ZBTB25 (zinc finger and BTB domain containing 25)
- GLTP (glycolipid transfer protein)
- LINC00597 (long independently transcribed non-coding RNA 597)
- SLC16A6 (solute carrier family 16 member 6)
- MYO15A (myosin XVA)
- GRAMD1B (GRAM domain containing 1B)
- PRSS12 (serine protease 12)
- TXNDC15 (thioredoxin domain containing 15)
- ZNF137P (zinc finger protein 137, pseudogene)
- CXCL2 (C-X-C motif chemokine ligand 2)
- IL11RA (interleukin 11 receptor subunit alpha)
- CD69 (CD69 molecule)
- ZNF14 (zinc finger protein 14)
- MED15 (mediator complex subunit 15)
- CYP2B7P (cytochrome P450 family 2 subfamily B member 7, pseudogene)
- RAB3A (RAB3A, member RAS oncogene family)
- APOBEC2 (apolipoprotein B mRNA editing enzyme catalytic subunit 2)
- ECHDC2 (enoyl-CoA hydratase domain containing 2)
- PPP1R16B (protein phosphatase 1 regulatory subunit 16B)
- MAGEF1 (MAGE family member F1)
- DGCR11 (DiGeorge syndrome critical region gene 11)
- OVGP1 (oviductal glycoprotein 1)
- H3C10 (H3 clustered histone 10)
- GPR35 (G protein-coupled receptor 35)
- TSPYL2 (TSPY like 2)
- C1orf56 (chromosome 1 open reading frame 56)
- TUT1 (terminal uridylyl transferase 1, U6 snRNA-specific)
- PGGT1B (protein geranylgeranyltransferase type I subunit beta)
- ZC3H12A (zinc finger CCCH-type containing 12A)
- CDKN1A (cyclin dependent kinase inhibitor 1A)
- CATSPERZ (catsper channel auxiliary subunit zeta)
- EDAR (ectodysplasin A receptor)
- ENTPD7 (ectonucleoside triphosphate diphosphohydrolase 7)
- STBD1 (starch binding domain 1)
- BTBD18 (BTB domain containing 18)
- GID4 (GID complex subunit 4 homolog)
- GNG7 (G protein subunit gamma 7)
- LAMB3 (laminin subunit beta 3)
- CDR2L (cerebellar degeneration related protein 2 like)
- FKBP14 (FKBP prolyl isomerase 14)
- ANXA3 (annexin A3)
- MRAS (muscle RAS oncogene homolog)
- GPRIN2 (G protein regulated inducer of neurite outgrowth 2)
- ASPSCR1 (ASPSCR1 tether for SLC2A4, UBX domain containing)
